Organism: Homo sapiens
Source: Harmonizome dataset CMAP Signatures of Differentially Expressed Genes for Small Molecules
Set type: small molecule perturbation
Association: gene-small molecule associations by differential expression of gene following small molecule perturbation
Measurement: gene expression by microarray

Increased expression (100):
- PIP (prolactin induced protein)
- IL1B (interleukin 1 beta)
- LYZL6 (lysozyme like 6)
- ERC1 (ELKS/RAB6-interacting/CAST family member 1)
- WNT16 (Wnt family member 16)
- CYP4F2 (cytochrome P450 family 4 subfamily F member 2)
- PRELP (proline and arginine rich end leucine rich repeat protein)
- HGF (hepatocyte growth factor)
- DIO2 (iodothyronine deiodinase 2)
- TUBA3C (tubulin alpha 3c)
- NOTCH3 (notch receptor 3)
- GSDMD (gasdermin D)
- DCAF1 (DDB1 and CUL4 associated factor 1)
- JAM3 (junctional adhesion molecule 3)
- FYB1 (FYN binding protein 1)
- RAB6A (RAB6A, member RAS oncogene family)
- FRMD1 (FERM domain containing 1)
- TPPP3 (tubulin polymerization promoting protein family member 3)
- RAB11B (RAB11B, member RAS oncogene family)
- ASIC1 (acid sensing ion channel subunit 1)
- PRB3 (proline rich protein BstNI subfamily 3)
- DDX3X (DEAD-box helicase 3 X-linked)
- SEMA6A (semaphorin 6A)
- SSX1 (SSX family member 1)
- PRDM12 (PR/SET domain 12)
- ATF7IP (activating transcription factor 7 interacting protein)
- CCRL2 (C-C motif chemokine receptor like 2)
- FPR2 (formyl peptide receptor 2)
- GIMAP6 (GTPase, IMAP family member 6)
- DOCK10 (dedicator of cytokinesis 10)
- KLHL35 (kelch like family member 35)
- RAB6B (RAB6B, member RAS oncogene family)
- SPPL2B (signal peptide peptidase like 2B)
- CYP3A5 (cytochrome P450 family 3 subfamily A member 5)
- ADAM12 (ADAM metallopeptidase domain 12)
- GPR39 (G protein-coupled receptor 39)
- ALPG (alkaline phosphatase, germ cell)
- ADGRG2 (adhesion G protein-coupled receptor G2)
- SLC16A3 (solute carrier family 16 member 3)
- TFEB (transcription factor EB)
- RARA (retinoic acid receptor alpha)
- KHDRBS2 (KH RNA binding domain containing, signal transduction associated 2)
- GRIN1 (glutamate ionotropic receptor NMDA type subunit 1)
- DCN (decorin)
- PAX8 (paired box 8)
- MAPRE3 (microtubule associated protein RP/EB family member 3)
- GM2A (ganglioside GM2 activator)
- DYNC1LI2 (dynein cytoplasmic 1 light intermediate chain 2)
- RGS12 (regulator of G protein signaling 12)
- ZFP64 (ZFP64 zinc finger protein)
- SNHG14 (small nucleolar RNA host gene 14)
- HNRNPD (heterogeneous nuclear ribonucleoprotein D)
- DGCR5 (DiGeorge syndrome critical region gene 5)
- HERC3 (HECT and RLD domain containing E3 ubiquitin protein ligase 3)
- NPAS3 (neuronal PAS domain protein 3)
- ITGAM (integrin subunit alpha M)
- CXCL6 (C-X-C motif chemokine ligand 6)
- KANK1 (KN motif and ankyrin repeat domains 1)
- AFDN (afadin, adherens junction formation factor)
- SIGLEC7 (sialic acid binding Ig like lectin 7)
- CYP2A6 (cytochrome P450 family 2 subfamily A member 6)
- SNX13 (sorting nexin 13)
- ADAMTS9 (ADAM metallopeptidase with thrombospondin type 1 motif 9)
- TRIM49 (tripartite motif containing 49)
- FER1L4 (fer-1 like family member 4 (pseudogene))
- STAT6 (signal transducer and activator of transcription 6)
- KANSL3 (KAT8 regulatory NSL complex subunit 3)
- CRMP1 (collapsin response mediator protein 1)
- SP110 (SP110 nuclear body protein)
- GJA4 (gap junction protein alpha 4)
- CAVIN1 (caveolae associated protein 1)
- DEPP1 (DEPP autophagy regulator 1)
- IFNA14 (interferon alpha 14)
- LAIR2 (leukocyte associated immunoglobulin like receptor 2)
- NDUFA2 (NADH:ubiquinone oxidoreductase subunit A2)
- SLC6A16 (solute carrier family 6 member 16)
- ELK3 (ETS transcription factor ELK3)
- MYOZ1 (myozenin 1)
- CR1 (complement C3b/C4b receptor 1 (Knops blood group))
- AAMDC (adipogenesis associated Mth938 domain containing)
- FST (follistatin)
- SLC48A1 (solute carrier family 48 member 1)
- IRF5 (interferon regulatory factor 5)
- APAF1 (apoptotic peptidase activating factor 1)
- BCAM (basal cell adhesion molecule (Lutheran blood group))
- SCNN1G (sodium channel epithelial 1 subunit gamma)
- BGN (biglycan)
- SNTG1 (syntrophin gamma 1)
- JAG1 (jagged canonical Notch ligand 1)
- CEACAM1 (CEA cell adhesion molecule 1)
- HOXA9 (homeobox A9)
- CACNB1 (calcium voltage-gated channel auxiliary subunit beta 1)
- CCL17 (C-C motif chemokine ligand 17)
- ARMCX4 (armadillo repeat containing X-linked 4)
- RUNX1 (RUNX family transcription factor 1)
- POFUT1 (protein O-fucosyltransferase 1)
- AEBP1 (AE binding protein 1)
- LYL1 (LYL1 basic helix-loop-helix family member)
- MELTF (melanotransferrin)
- ALDOB (aldolase, fructose-bisphosphate B)

Decreased expression (99):
NDUFAF7 HMOX1 ABL2 THRAP3 IL15RA FBXO46 GPR143 BCL9 MAGEF1 KCNF1 HTR1E RPL23AP32 FBXO5 TSPAN15 THNSL1 ACTG2 TRIM21 DPY19L1P1 ARHGDIG EHHADH ZBED1 ITGA3 KBTBD11 MAP3K20 SERPINE2
MED23 ZNF652 C21orf91 MAP3K1 GPR157 GUSBP3 VWA1 S100A9 ADCY6 AFAP1 TAB1 IFI27 CEP97 TNKS2 ZBTB22 AZI2 IFI6 LRRC37A3 RAD54L2 MUM1 CAMK1 HOXB2 ZNF492 ABHD3 APH1A
SUZ12P1 TEP1 EGFL7 TICAM1 TRAPPC14 KRT86 H1-3 TAOK1 CCP110 ETAA1 AHNAK2 PIM2 TSGA10 PFDN6 APOLD1 ZNF573 TMEM183A GLS2 UNKL ZNF286A EPB41L5 ALPK1 IFIT1 GATA4 ZNF532
NOL12 FKRP ANKRD36 AP1S1 SEMA4D DOK1 HIRA DEF6 PIP5K1A FGF13 SPINK4 BAHCC1 BAX SNTA1 ZNF516 ABCA12 INO80D TMOD3 CERT1 PLEKHA2 IRF9 ANP32A-IT1 VLDLR SREK1IP1

Gene set: piromidic acid-4398
